Set: BRD-K19220233_JNK-9L_A375_24_h_0.37_um
Species: Homo sapiens
Database: Harmonizome dataset LINCS L1000 CMAP Signatures of Differentially Expressed Genes for Small Molecules
Set type: small molecule perturbation
Association: gene-small molecule associations by differential expression of gene following small molecule perturbation
Measurement: gene expression by L1000 assay

Increased expression (45):
1060P11.3, AGT, APLP2, AREG, ASS1, BEX4, BTG2, CCL8, CDKN1A, CHI3L1, CYCS, ENO2, FHL2, GDF15, GGT1, GSDME, HLA-DQA1, HLA-DQB1, HMOX1, HSPA1A, HSPA6, HTATIP2, IER5, KRT23, MMP7,
NEAT1, NRCAM, NUP210, NUPR1, PSAP, PTGER4, RHOD, RSL1D1, SCG5, SLC67A1, SQSTM1, STC2, TAF10, TFPI2, TNFRSF10B, TPP1, TRAPPC6A, TRIM22, UCP2, ZMAT3

Decreased expression (76):
CCNA2 CENPU PLN HOXB2 TOP2A CPA3 DOCK4 AKR1C3 HBB H4C3 TIMP3 SPARC FZD7 NUAK1 COL5A2 THAP11 GTPBP8 MCM5 CEMIP SMC4 IFIT1 RBPJ IGHM VOPP1 CCNB1
NAT1 COL3A1 GLRX IGKV4-1 POU2AF1 SLC26A2 ENC1 GINS2 CLC CEACAM6 MX2 OIP5 CENPN RBBP4 SNRPB KLHL9 DLGAP5 TCN1 RCAN1 RIN2 HOXB7 CEACAM5 IGLJ3 TMEM47 MARCKSL1
TUBB ZWILCH CDK1 POLE2 STMN1 ITGAE TMPO NUSAP1 HOXC10 CCNB2 WNT5A HMGB1 ENPP2 MGP TUBA1A PLAT HACD3 PCLAF JCHAIN TNS3 ITGA6 DEK SLC5A3 TLR4 PCNA
SYNM
